Linagliptin
Homo sapiens, Harmonizome dataset DeepCoverMOA Drug Mechanisms of Action

Link: https://pubchem.ncbi.nlm.nih.gov/compound/10096344
Set type: drug perturbation
Association: gene-small molecule associations by differential expression of gene following small molecule perturbation
Measurement: protein expression by mass spectrometry

High expression (99):
SLC26A11 RGN MYO15A ZG16B DES SETDB2 DIPK1B CTNND2 SAXO6 ENO1 TTLL4 HSP90AB3P ZUP1 TPM2 MOCOS PPCDC TAF1L TSPAN3 ALDH1A1 SPC24 AP5S1 NCKAP5L CACNA1E PIP4P2 NAF1
RNF111 CEMIP MMADHC NUCKS1 LRRC49 TMEM184B DSCAM SGMS1 HIPK3 RAB26 FTL PRKCH LSM10 CYBRD1 AGFG2 ATMIN WIPI1 ZNF696 ZNF511 ASB13 CHAC1 GLT8D2 RNF13 PROSER3 HAS3
CARD10 NOVA1 GK5 SET NHSL1 GPN3 C19orf25 FBXO42 ANKS6 CDX2 LRRC45 ZNF444 HAPSTR1 UNC13A COL13A1 CDC42EP1 ZC3H12A CRIM1 KCTD21 VPS54 SLC6A17 RASSF5 AUNIP PALB2 SGSM3
SEMA7A MPZL2 PRAME ZNF775 AAMP IL13RA1 ALOXE3 REEP1 TAF11 DST CPAP ZNF593 MARCHF7 AASS SH2B3 ILF2 PES1 ARMC7 CHKA FAM161A EIF5A2 KIF3B FAR1 FAM110A

Low expression (100):
- HELQ (helicase, POLQ like)
- RFNG (RFNG O-fucosylpeptide 3-beta-N-acetylglucosaminyltransferase)
- DMD (dystrophin)
- SNRNP35 (small nuclear ribonucleoprotein U11/U12 subunit 35)
- CCDC102A (coiled-coil domain containing 102A)
- NR4A2 (nuclear receptor subfamily 4 group A member 2)
- HBA1 (hemoglobin subunit alpha 1)
- B3GNT3 (UDP-GlcNAc:betaGal beta-1,3-N-acetylglucosaminyltransferase 3)
- PITPNM2 (phosphatidylinositol transfer protein membrane associated 2)
- ELF4 (E74 like ETS transcription factor 4)
- TMEM179B (transmembrane protein 179B)
- LMX1B (LIM homeobox transcription factor 1 beta)
- CLTCL1 (clathrin heavy chain like 1)
- PDE2A (phosphodiesterase 2A)
- MARCKS (myristoylated alanine rich protein kinase C substrate)
- FHIT (fragile histidine triad diadenosine triphosphatase)
- TBC1D7 (TBC1 domain family member 7)
- CCDC158 (coiled-coil domain containing 158)
- SLC25A44 (solute carrier family 25 member 44)
- TACSTD2 (tumor associated calcium signal transducer 2)
- MARCKSL1 (MARCKS like 1)
- CENPK (centromere protein K)
- DOHH (deoxyhypusine hydroxylase)
- TNKS2 (tankyrase 2)
- SERPINI1 (serpin family I member 1)
- KIAA0586 (KIAA0586)
- MBP (myelin basic protein)
- CES3 (carboxylesterase 3)
- TRMT112 (tRNA methyltransferase activator subunit 11-2)
- CNTNAP1 (contactin associated protein 1)
- CRIP2 (cysteine rich protein 2)
- F13A1 (coagulation factor XIII A chain)
- LDAF1 (lipid droplet assembly factor 1)
- MEST (mesoderm specific transcript)
- DAP (death associated protein)
- SESN1 (sestrin 1)
- AMDHD1 (amidohydrolase domain containing 1)
- AFG1L (AFG1 like ATPase)
- ATP2B4 (ATPase plasma membrane Ca2+ transporting 4)
- MTSS2 (MTSS I-BAR domain containing 2)
- GRTP1 (growth hormone regulated TBC protein 1)
- HSD11B2 (hydroxysteroid 11-beta dehydrogenase 2)
- SPHK2 (sphingosine kinase 2)
- EED (embryonic ectoderm development)
- PUM2 (pumilio RNA binding family member 2)
- TMEM41B (transmembrane protein 41B)
- KLC3 (kinesin light chain 3)
- GLI4 (GLI family zinc finger 4)
- SLC35F3 (solute carrier family 35 member F3)
- RIN3 (Ras and Rab interactor 3)
- CECR2 (CECR2 histone acetyl-lysine reader)
- ATP1B3 (ATPase Na+/K+ transporting subunit beta 3)
- ITGB3BP (integrin subunit beta 3 binding protein)
- SLC29A2 (solute carrier family 29 member 2)
- S100A5 (S100 calcium binding protein A5)
- LARGE2 (LARGE xylosyl- and glucuronyltransferase 2)
- METTL22 (methyltransferase 22, Kin17 lysine)
- ALG6 (ALG6 alpha-1,3-glucosyltransferase)
- TMT1A (thiol methyltransferase 1A)
- AZGP1 (alpha-2-glycoprotein 1, zinc-binding)
- ATP1A4 (ATPase Na+/K+ transporting subunit alpha 4)
- ATP1A1 (ATPase Na+/K+ transporting subunit alpha 1)
- MEGF8 (multiple EGF like domains 8)
- SLC38A5 (solute carrier family 38 member 5)
- SON (SON DNA and RNA binding protein)
- ZNF672 (zinc finger protein 672)
- ACSM3 (acyl-CoA synthetase medium chain family member 3)
- ZC3H6 (zinc finger CCCH-type containing 6)
- SLC16A6 (solute carrier family 16 member 6)
- PUS10 (pseudouridine synthase 10)
- RNASET2 (ribonuclease T2)
- HECA (HECA ribonucleoprotein granule regulator)
- VTN (vitronectin)
- GLRX (glutaredoxin)
- HTD2 (hydroxyacyl-thioester dehydratase type 2)
- ENSA (endosulfine alpha)
- CDIPT (CDP-diacylglycerol--inositol 3-phosphatidyltransferase)
- SIMC1 (SUMO interacting motifs containing 1)
- SERINC5 (serine incorporator 5)
- ADGRE2 (adhesion G protein-coupled receptor E2)
- CSTF2 (cleavage stimulation factor subunit 2)
- TNNI3 (troponin I3, cardiac type)
- CYLD (CYLD lysine 63 deubiquitinase)
- PRMT2 (protein arginine methyltransferase 2)
- UBE2H (ubiquitin conjugating enzyme E2 H)
- TMUB1 (transmembrane and ubiquitin like domain containing 1)
- BRD7 (bromodomain containing 7)
- C2orf76 (chromosome 2 open reading frame 76)
- PLPP6 (phospholipid phosphatase 6)
- BCAM (basal cell adhesion molecule (Lutheran blood group))
- ARID2 (AT-rich interaction domain 2)
- ADIRF (adipogenesis regulatory factor)
- CYB5D2 (cytochrome b5 domain containing 2)
- PKHD1 (PKHD1 ciliary IPT domain containing fibrocystin/polyductin)
- APOE (apolipoprotein E)
- FBXL16 (F-box and leucine rich repeat protein 16)
- BCL6 (BCL6 transcription repressor)
- FAM219B (family with sequence similarity 219 member B)
- ERH (ERH mRNA splicing and mitosis factor)
- ABCC10 (ATP binding cassette subfamily C member 10)
